Organism: Homo sapiens
Source: KnockTF
Method: differential expression after knockdown or knockout of a transcription factor or cofactor; direction is not given

Most changed genes, in the source's order (500):
NPPB, HMOX1, CSF2, CCN3, CBLN2, CCL2, IFI44L, DDIT4L, TIPE3, MMP1, MX1, DUSP5, SLC2A3, PLSCR4, PTGIS, IFITM1, ADAMTS9, ISG15, CXCL1, ZNF185, GJA4, GBP4, APLN, ISG20, TGFB2,
UBR4, EPSTI1, IL13RA2, PRSS3, CRYAB, IGFBP3, RNF150, ACTA2, SHISA3, TMEM14B, TACSTD2, KRT7, KLF2, TGFBR3, LEPROTL1, TEK, CHMP4B, HSPA12B, FNDC4, GIMAP4, SAR1A, COL13A1, RSPO3, DR1, NDRG1,
GPR37, MRPL52, NPC1, ARL5A, APIP, FOLR3, TNFSF4, GPAT3, OSBPL10, OAS1, OAF, ESM1, EMP1, TBC1D4, LPXN, IER3, PARN, ARMCX2, SHANK3, CD93, SPDL1, PARP9, ENOPH1, SAMD9, RECK,
BAMBI, HERC6, IGFBP5, HERC5, NGRN, CLDN5, P3H2, DHRS3, NT5E, ADRB2, PDGFRL, PLAT, MCEE, ZFYVE26, EFNB2, CMTM7, ESAM, PODXL, ELL2, PHLDA1, PAPOLA, RHBDF1, BST2, MYH10, RAB31,
HES2, TRIB1, FOSL1, XAF1, FZD2, MAFB, HDHD2, INPP4B, ADGRG1, ACAA2, OAS2, UGCG, STARD8, IFI27, IFIT1, PGF, IFIH1, QSOX2, NTF3, TMEM91, GNE, SRPX, CXCL2, RAC2, LRRC8A,
ST3GAL6, IFI44, GNG11, F2RL1, TFF3, CDC40, SYT11, LMO7, MALL, TNFRSF6B, PPP1R3C, NRROS, TRIB3, EFHD2, TBC1D31, CIRBP, ANKRD13C, CCNB2, SUB1, SPIN4, PBK, SLC30A7, AFAP1L1, MAP3K1, HMMR,
ALDH3A1, JAG1, RASIP1, RASL11B, UBE2T, PARP14, SLC36A4, SERPINB2, TMEM200A, PECAM1, SERPINB1, ABCA1, NOS3, ABI3BP, MT1A, PPM1H, SULF1, TUBB3, TOP2A, EPHA4, CCNA2, PPM1F, SLC9A1, RFTN2, HELZ2,
GMFB, TLE4, FBXO33, IGF2BP3, SAT1, CST1, LAMA5, TBC1D2, HSPA1A, ALDH1A1, RRAGC, ARHGEF3, SLC8B1, LCN6, ENC1, LRRC58, MGP, SLC38A6, ZFP36L1, PANX2, ANOS1, IMMP2L, RHOB, COIL, G3BP2,
EIF2AK2, VEGFC, MYO5A, SHISA5, KIFAP3, RRM2, ETS1, FIG4, CD55, EMILIN2, FILIP1L, CRIM1, PAQR3, AURKA, ARHGAP21, NRCAM, TMEM171, LCP1, PRIM1, PPP1R15A, CKAP2L, ANKRD50, PPFIBP2, ACADM, ARHGAP22,
POLE3, METTL5, RRAGD, CSRP2, SGSH, NUAK1, RAB38, SUSD1, FGF2, RARB, ZNF438, TUFT1, FZD4, TM4SF18, PLPP3, ETS2, ARG2, RPS7, PTGER4, PLEKHF1, KIFC1, CHSY1, CPNE8, AURKB, IL7R,
TBC1D15, ABHD5, ZBTB20, INPP1, ANPEP, TMEM237, DOCK6, POLE2, RAD51AP1, MT2A, UAP1L1, CDKN3, CREB3L2, TXNRD1, HTATIP2, CFDP1, SEMA4B, SAMD9L, LPCAT2, FCHO2, EXOSC2, BCL6B, RASGRP3, PSMD5, NR3C2,
YWHAG, HAPLN1, FLJ40504, VPS4B, TAP1, CD59, TSPAN9, CDC42EP4, CLCN7, GIMAP6, H4C3, GK5, SLC7A5, ITPR3, OXTR, TPM1, TMEM158, GBGT1, TTLL11, CENPN, PLEKHM1, IGF2BP2, SLC35D2, SLC7A11, VBP1,
CHAF1B, ITGA2, VGLL4, SERPINB8, TPP1, ZNF576, SIPA1L2, COL3A1, IFI16, FAM107A, PMP22, LYN, IGFBP4, LPAR5, MYCT1, PTPRK, ALCAM, TMEM51, LMCD1, SUPT16H, SPATA18, PEDS1, PLAU, PVR, JUN,
TTK, SACK1D, E2F2, PAWR, SH3BGRL2, SERPIND1, XPO4, ATAD2, HSPA1B, MT1G, HES1, ABI3, UAP1, TROAP, ABLIM3, SP110, JTB, FKBP5, CENPM, TNFSF18, DUSP6, MND1, SIX4, PRKCE, CDCA8,
RNF149, GADD45B, SNAPC1, DPY19L1, FKBP11, SELENOM, ATP6V1B2, DDX47, KIF2C, VASN, ODAM, NNMT, PRC1, BLCAP, CAMK2N1, CDC20, CDCA3, GSTO1, RFC4, SSH2, NT5DC2, AMPH, IFI35, TK1, SLC7A2,
NCAPG2, TRIM22, KIF20A, TNFRSF10A, HIRIP3, TM6SF1, KLF13, MMP10, GPSM2, HBEGF, RALA, SPC25, TUBA1A, PLAUR, MAP1S, ZRANB1, TMBIM1, EVI5, IMPDH2, SOX17, TMEM140, MCAM, ATP6V0D1, IL6, YES1,
JOSD1, RHPN2, TAGLN, TNFRSF21, KIF15, GLRX, TRPV2, SUCNR1, HDDC2, PLA2G4A, PHGDH, CCNB1, PTGR3, FERMT3, RAB11FIP5, NEU1, PPP1R18, ADORA2A, CLIP3, PALLD, UBE3C, MCM6, IRF7, IRF9, KLHL21,
SH3D19, EXT1, SSX2IP, KCTD8, RB1CC1, SGIP1, POLA2, HOXD1, COL8A1, LY6E, ARID5B, GBE1, NCAPG, GBP2, GPSM3, STXBP3, NUDT11, NQO1, SRXN1, FHL1, SLIT2, ZNFX1, CYP26B1, YIPF6, KCNMB4,
MAP4K2, HJURP, KLF4, ACTC1, MTAP, SNRK, TRIM21, SEMA3F, MERTK, GARRE1, GINS2, CARD8, BNIP3L, PTGS2, NHSL3, SFXN1, NEXN, BRI3, PTX3, TSPAN5, GSTM3, TIE1, S100A4, TTF2, CBR3,
DPP9, ANKRD37, FAM107B, CXADR, KCNS1, SPNS1, XPO1, ZNF792, MGC87042, BCAT1, PSMA2, NAB1, AP1S2, DPYSL3, CCDC51, GTSE1, STK38, NEK6, MKLN1, ATP6V0A1, RABGGTB, PEAR1, MGST2, CDK6, ANLN

Perturbed factor: NFAT5 (DataSet_03_195)
